Organism: Mus musculus
Source: Enrichr library RNAseq Automatic GEO Signatures Mouse
Set type: genes differentially expressed between conditions of a GEO RNA-seq study

Up-regulated or higher (250):
Rdh9, Scp2-ps2, Ddc, Spon2, C8g, Cx3cr1, Igkv3-2, 2010003K11Rik, Gsdmcl2, Zfp575, Serpina1d, Cldn4, Ighv14-3, Tmcc3, Rhof, Rpl18a-ps1, Ccr10, Tradd, Igkv6-15, Omp, Trmt61a, Npas2, Fkbp10, Hic1, Nr2f6,
Rrad, Maea, Tceal6, Lrg1, Gm12715, Prex1, Gm1866, Ssbp4, Ighv14-2, Cd6, Sh3bp2, Cd248, Sema7a, Ighv1-9, Igkv4-57, Loxl1, Ighg2b, Ppy, Gjb3, Vps37b, Igkc, Galnt2, Igkv6-23, Hepacam, Selplg,
Igkv6-17, Iglv3, Nfkbib, Cd4, Bcl3, Hes2, Zfp358, Gm11599, Dxo, Marchf3, Bysl, Ighv14-4, Ighg2c, Ighv5-4, Gsdmc4, Pdcd1, Gm10293, Igkv4-72, Gtf2h4, Agpat4, Anpep, Gm20431, Igkv5-39, Rpl10-ps3, Ighv1-77,
Srm, Gstm3, Rcan1, Kti12, Prdx6, Abcg8, Emilin2, Rbm38, RP23-41B18.5, Ighv1-55, Psen2, Irf4, H2ac19, Sprr2a1, F8a, Gm15725, Ighv6-6, Ints15, Pmp22, Gvin3, Gpn2, Kalrn, Ppp1r3d, Shisa2, Ly6e,
Ighg3, Hoga1, Hspbp1, Katnb1, Emid1, Igkv17-127, Rrp9, Gm13889, Slc20a1, Adrm1b, Slc16a1, Ubb-ps, Hmga1, Fem1a, 2510039O18Rik, Pi16, H2-DMb2, Rasgef1b, Reep6, Alyref2, Anxa11, Ctdnep1, Cdkn1a, H2ax, Gsdmc3,
Xlr3b, Cldn3, Tuba4a, 2010106E10Rik, Igkv5-43, Tor4a, Sprr2a2, GM20721, Tnfrsf17, Bmp2, Trac, Igkv9-120, Gjc2, Prdm1, Gm8203, Creld2, Cnn3, Mob3a, Rnf126, Egln3, Col3a1, Etv4, Gsdmc2, Ighv14-1, BC021614,
Duoxa2, H2ac23, Irf8, Igkv2-137, Gba1, Lrrc25, Rgs14, Wdfy2, 2010001K21Rik, Adamts4, Sfn, Slc25a22, Crlf2, Fscn1, Nle1, Cadm4, Acot7, Cotl1, Fhdc1, Cytip, Rps2-ps11, Srd5a2, Esrrg, B4galt2, Batf2,
Hmga1b, Maff, Gsdmc, Rhou, Gm13216, Rhob, Lgals9, Mxd1, Gsdmcl-ps, Ly6g6e, Tbc1d10a, Rps2-ps6, Mex3d, Amdhd2, Fmo4, Rtl8a, Ighv7-3, Col1a1, Slc39a5, Cerk, Trabd, Rpl9-ps6, Gm12537, Gmppb, Gdf15,
Jchain, Gm20730, Aqp8, Mfsd2a, Ly6d, Cmtm8, Sox18, Grwd1, Tgfb1, Slc28a3, Gal3st2b, Mmp23, Sprr2a3, Pde12, Nox1, Map2k1, Necap2, Ccl19, Cd28, Csk, Il3ra, Gm12345, Myo7a, RP23-221P20.2, Zfp523,
Gm5786, Ccl8, Aimp2, Lck, Aen, Akt1, Efemp2, Gm20458, Efhd2, Gstm7, Septin1, Sprr1a, Itgal, Gm3222, Tspan7, Aplnr, Oasl1, Fut4, Tm6sf2, Gm15603, Igha, Gm8399, Igkv6-13, Igkv1-110, Mzb1

Down-regulated or lower (250):
1600029O15Rik 1700109H08Rik 1700128F08Rik 2610005L07Rik 4833420G17Rik 4930512M02Rik 9930111J21Rik2 A330044P14RIK Abca6 Abca8a Abca8b Abhd18 AC182748.2 Adamts17 Adcy2 Adgrg2 Ahi1 Alg6 Amigo2 Ano4 Aox1 Arg1 Arnt2 Arsj Aspg
Atp6v0a4 Bambi BC005561 Bicd1 Brca2 Brip1 Cacna1e Camk4 Caprin2 Caps2 Ccbe1 Ccdc198 Cd109 Cd46 Cdc50c Cdh19 Cdkl1 Cdkl5 Cep126 Cep70 Clk4 Clstn3 Col23a1 Col25a1 Cpa6
Cpne9 Creb3l4 Crebrf Cyp26b1 Cyp2e1 D030056L22Rik Ddhd2 Dgke Dmd Dnaaf9 Dnai4 Dnajb13 Dpp10 Dscc1 Edn2 Eml5 Hlf Epha5 Eya2 F5 Fam171b Fam227a Fgd4 Flrt2 Frmpd4
Gabre Galnt15 Glrb Gm10123 Gm10134 Gm12258 Gm12693 Gm13418 Gm13722 Gm14391 Gm14421 Gm14735 Gm15542 Gm17131 Gm17132 Gm18716 Gm19065 GM21750 Gm21769 GM21897 Gm21985 Gm27149 Gm28661 Gm37515 Gm42669
Gm42715 Gm42718 Gm42785 Gm42927 Gm43498 Gm43540 Gm43960 Gm44578 Gm44715 Gm44845 Gm44984 Gm45038 Gm4787 Gm5124 Gm5316 Gm57858 GM9864 Gpr22 Gprin3 Greb1l Grk1 Grk4 Gucy1b1 Gvin-ps3 Hc
Hcn3 Hey2 Hoxb4 Hyal1 Impact Jam2 Kcna2 Kcna5 Klf11 Klhl24 Klrb1c Kyat3 Lrat Luc7l3 Mab21l2 Magi2 Mamdc2 Maml2 Ebf3 Marcksl1-ps4 Mcmdc2 Mmp7 Mrgprc2-ps Myo9a Ndst3
Negr1 Neil3 Nhs Noct Npffr1 Or51ab3 Pappa Pcdh20 Pde4c Pdzd9 Phf11d Pik3ip1 Pisd-ps2 Plcb1 Plcl1 Pot1b Ppm1e Ppp3r2 Prex2 Primpol Prkcq Ptpn4 Ptpn5 Rab11fip2 Rasgrf1
Rerg Rex2 Rexo5 Rgs7 Rimklb Rora Rps3a2 Rsrc2 Rufy2 Saa4 Sass6 Sbsn Scn2a Scn7a Serpind1 Serpini1 Sesn1 Setd7 Sgip1 Sh2d5 Shld2 Slc10a1 Slc10a5 Slc15a2 Slc16a2
Slc16a4 Slc1a3 Slc25a40 Slc35g2 Slc38a9 Smt3h2-ps4 Snhg11 Sntg1 Socs2 Spice1 Sptbn4 Srpk2 Ssbp2 Sycp1 Tceanc2 Tdrkh Tenm2 Tgfbi Tmod1 Tmprss11b Trim43c Trpc1 Tshb Tspyl5 Ubxn7
Uggt2 Ulk4 Veph1 Vmn2r55 Wnk3 Zbtb37 Zfhx4 Zfp113 Zfp182 Pex1 Zfp354a Zfp397 Zfp488 Zfp532 Zfp788 Zfp9 Zfp941 Zfp949 Zfp964 Zfp966 Zgrf1 Zim1 Zmat1 Zmym6 Zranb3

Set: Prominent Sulfate-Reducing Gut Bacterium GSE48808 1
Study: GSE48808
